Cohesin-Sa1 Cohesin-Sa2 Chromosome Organization GSE101921 2
Homo sapiens, Enrichr library RNAseq Automatic GEO Signatures Human

Study: GSE101921
Set type: genes differentially expressed between conditions of a GEO RNA-seq study

Up-regulated or higher (250):
ABCB9, ACER2, ACOX1, ACTG1, ADAM9, ADPRHL1, AHNAK2, AK4, ALG13, ANGPTL4, ANKFY1, AP3B1, APCDD1L, APLN, AREG, ARF3, ARPC1A, ARSB, ASNSD1, ATL3, ATP6V0A1, ATP6V0A4, ATP6V1C1, ATP8A2, B4GALNT1,
BCCIP, BCL2L2-PABPN1, C13orf42, C1orf74, C1QTNF6, C3orf52, CA2, CALD1, CALM1, CASP7, CC2D1B, CCNE2, CCNJL, CD24, CD274, CD2AP, CDC42, CDS2, CFL2, CHIC1, CHRNA9, CIPC, CLDN4, CLTC, CNN3,
COX20, CRIM1, CSRNP1, CTNNA1, CTNS, CTTN, CXCL2, CXCL8, DBNDD1, DBNL, DDX3X, DDX46, DPYSL4, DSC2, EEF1A2, EFR3A, EHD1, EIF4EBP2, EIF4G2, EIF5, ELK3, EOGT, ERC1, ERI1, ETS1,
FAM110C, FAM111B, FAM91A1, FAP, FBXO9, FER, FGFR4, FHOD1, FLNC, FRMD8, FUS, GALNT7, GCLM, GFM1, GFOD2, GMFB, GPX2, GRAMD1B, GRK5, GXYLT1, HIPK3, HSP90AA1, HSPA4, IDS, IGF2BP3,
IKBKE, IL6R, IL6ST, IL7R, IPO4, ITGBL1, KCTD10, KCTD20, KLF10, KLK9, KPNA3, KRT18, KRT8, KRT80, KTN1, L1CAM, LASP1, LATS2, LEPROT, LFNG, LIF, LIMA1, LIMK1, LIMS1, LRP12,
LRWD1, LTBP2, LYPLA2, MAGT1, MAN1A2, MAP3K7CL, MAPK6, MAPRE1, MARCKS, MCFD2, MPZL3, MRPL1, MRPL30, MT-ATP6, MT-ATP8, MT-CO3, MT-ND2, MTATP6P1, MTF2, MTMR2, MVP, MYH16, MYL9, MYO1C, NABP1,
NAGK, NBN, NCEH1, NEDD4, NEK7, NMNAT2, NPTN, NQO1, OTULIN, PAK6, PALS1, PAM, PARVA, PHAX, PHLDB1, PHLDB2, PICALM, PKM, PLCG1, PLOD2, PLS1, POLE3, POLR3G, POP1, PPP2R1B,
PPP4R2, PRKAR1A, PSMD1, PSMD11, PSMD2, PTPRK, RAB15, RBM3, RBMS1, RCHY1, RFK, RNF11, RO60, RP2, RRM2, RRN3, RRP15, SCGB3A2, SCYL2, SECISBP2, SELENOT, SEPTIN11, SEPTIN7, SEPTIN9, SFXN1,
SFXN5, SHOC2, SLC20A1, SLC25A20, SMN2, SNX25P1, SNX5, SOAT1, SOX6, SRSF1, SRSF2, STAG3L3, STX6, SUCO, SV2B, SYDE1, TAF13, TDG, TET3, TEX261, TFAM, TFRC, TGFBR2, TM4SF1, TMEM245,
TMEM40, TMTC3, TMX1, TNFSF15, TNRC6A, TPM1, TPMT, TRAK2, TSPAN14, TTYH3, TWF1, UBASH3B, UGGT1, UNC119B, USP15, VPS36, WDR1, WSB2, YWHAZ, ZBTB38, ZNF254, ZNF512B, ZNF542P, ZNG1C, ZWINT

Down-regulated or lower (250):
AARS1 ACOXL ACY1 AKR1A1 AKR1C1 ALS2CL ANKRD29 ANKRD33B ANKRD9 ARHGEF2 ATF4 ATP2C2 ATP5PD ATRAID AURKB B2M B4GALNT4 BMAL1 BOD1 BORCS8-MEF2B BST2 BTN3A2 BTN3A3 C1QTNF1 CCDC77
CCNA1 CD1D CD22 CD55 CD74 CDH16 CDK5RAP3 CEBPD CEPT1 CFAP263 CFB CHPF CIBAR1 CKMT1A CKS1B CLYBL CMPK2 CNTRL COPE COX6B2 CPT1B CST3 CUEDC2 CXCR5 DBF4B
DHRS3 DNER DPP7 DZIP1 EEF1A1P5 EFNB1 EIF4A2 ELMO3 ELOB EML2 EPHB4 FAHD2B FAM167A FAM43A FHL1 FIBP FKBP11 FOS FUZ GBP5 GCNT1 GCNT4 GDF15 GID4 GLUD1
GMNN GPC4 GRINA GRK2 GSTP1 GTF2IRD1 GTPBP1 H1-0 H1-10 H2AC25 HLA-A HLA-B HLA-C HLA-DQB1 HLA-E HLA-F HMGCL HNRNPA1 ID1 IFI27 IFI44L IFI6 IFITM1 IFITM3 IGFBP7
IL15RA IL20RB IQGAP3 IRF2BPL IRF7 IRF9 IRS2 ITGB2 KDELR1 KIF21B KLC3 KLF13 KLK8 KMT5C KRABD1 LAMB1 LAP3 LAPTM4A LGALS3BP LRRC75B LY6E LYPD6 MACROD1 MAOA MCEE
METTL25B MEX3A MFAP5 MIA3 MKS1 MLLT6 MMP28 MORN4 MRPL10 MRPL2 MT1F MTURN MX1 MYC MYEOV NBEAL1 NCF2 NEURL1B NFATC4 NID2 NINL NLGN2 NPAS2 NRP2 NT5C
NT5M OAS1 OAS2 OCIAD2 OPLAH OXLD1 P2RX4 PAN2 PARP10 PARP6 PARP9 PCED1A PCSK6 PDE9A PDIA3 PDLIM1 PEMT PGAP4 PI3 PID1 PLD3 PLEKHG4 PLSCR1 PNLIPRP3 PODXL2
PORCN PPP1R13L PPP2R3B PRKCSH PROSER2 PSMB9 R3HDM2 RAPGEF3 RAPGEFL1 RASSF5 RBCK1 RPL12 RPL18A RPL22L1 RPL29 RPL36 RPL36A RPL37 RPL41 RUMY4 RUSF1 SEMA3B SEMA5B SEPSECS SERPINB13
SERPINB3 SF3B6 SHISA5 SLC22A15 SLC43A1 SLC50A1 SLX1B SMIM10L2A SNAI2 SNRPA SNRPA1 SPTBN2 SRI ST6GAL1 ST6GALNAC2 STAT5A STK32C TAF12 TAP1 TARS2 TFAP4 TIMP3 TKFC TLE1 TMCO6
TMEM129 TMEM205 TMEM214 TMEM231 TMEM61 TMEM8B TP53 TRIM7 TROAP TST TWIST2 TXNIP UBA7 UBALD2 UBE2C UBE2L6 UNC5B WDR13 XAF1 YIF1A ZBTB2 ZDHHC4 ZFP36L1 ZIC2 ZNF768
